Organism: Homo sapiens
Source: Enrichr library LINCS L1000 Chem Pert
Set type: genes differentially expressed after treatment with a drug or compound
Resource: https://clue.io/

Up-regulated or higher (35):
CSTA, SCGB1A1, KCTD12, ZMYM2, HEBP1, HLA-DRA, GPER1, RHOB, TRIM22, NEDD4L, CLEC2B, NDRG1, ACTG2, TPM2, TBC1D9, TSPYL5, SERPINA3, GULP1, DPP4, STC1, DEPP1, IGFBP5, HS3ST1, TXNIP, RNASE1,
MEF2C, MX1, PLA1A, LYZ, STAR, CYP1B1, MGP, CHPT1, ASS1, ADAMTS1

Down-regulated or lower (33):
- TIAM1 (TIAM Rac1 associated GEF 1)
- ANXA1 (annexin A1)
- LEF1 (lymphoid enhancer binding factor 1)
- MMP12 (matrix metallopeptidase 12)
- ASPN (asporin)
- TM4SF1 (transmembrane 4 L six family member 1)
- CCN1 (cellular communication network factor 1)
- KLK10 (kallikrein related peptidase 10)
- ITGB5 (integrin subunit beta 5)
- PTX3 (pentraxin 3)
- KCNMA1 (potassium calcium-activated channel subfamily M alpha 1)
- CD9 (CD9 molecule)
- PRR7 (proline rich 7, synaptic)
- TMEM158 (transmembrane protein 158)
- SPARC (secreted protein acidic and cysteine rich)
- CTNND1 (catenin delta 1)
- HBEGF (heparin binding EGF like growth factor)
- CHIC2 (cysteine rich hydrophobic domain 2)
- MREG (melanoregulin)
- MAPKAPK5 (MAPK activated protein kinase 5)
- DNAJB6 (DnaJ heat shock protein family (Hsp40) member B6)
- SPRY1 (sprouty RTK signaling antagonist 1)
- CD200 (CD200 molecule)
- NIBAN1 (niban apoptosis regulator 1)
- GPX3 (glutathione peroxidase 3)
- LRRC15 (leucine rich repeat containing 15)
- FSTL1 (follistatin like 1)
- PRSS23 (serine protease 23)
- LAMB1 (laminin subunit beta 1)
- RGCC (regulator of cell cycle)
- DKK3 (dickkopf Wnt signaling pathway inhibitor 3)
- TNS3 (tensin 3)
- GJA1 (gap junction protein alpha 1)

Set: LJP008 MCF7 24H-PD-0325901-1.11
